Set: Tirabrutinib_A-172
Species: Homo sapiens
Database: Harmonizome dataset Tahoe Therapeutics Tahoe 100M Perturbation Atlas
Description: Tirabrutinib perturbation in A-172 cell line (Tahoe Therapeutics)
Set type: drug perturbation
Association: gene-drug perturbation associations by differential expression of gene following drug perturbation
Measurement: gene expression by RNA-seq

Increased expression (100):
- SPARC (secreted protein acidic and cysteine rich)
- DCBLD2 (discoidin, CUB and LCCL domain containing 2)
- TRIO (trio Rho guanine nucleotide exchange factor)
- DLG1 (discs large MAGUK scaffold protein 1)
- ABCA1 (ATP binding cassette subfamily A member 1)
- PLAT (plasminogen activator, tissue type)
- FNDC3B (fibronectin type III domain containing 3B)
- AKAP12 (A-kinase anchoring protein 12)
- FLNB (filamin B)
- NAV1 (neuron navigator 1)
- CD44 (CD44 molecule (IN blood group))
- SERPINE1 (serpin family E member 1)
- UAP1 (UDP-N-acetylglucosamine pyrophosphorylase 1)
- GAPDH (glyceraldehyde-3-phosphate dehydrogenase)
- PODXL (podocalyxin like)
- ANXA2 (annexin A2)
- MYOF (myoferlin)
- PSD3 (pleckstrin and Sec7 domain containing 3)
- DST (dystonin)
- SPTBN1 (spectrin beta, non-erythrocytic 1)
- PLOD2 (procollagen-lysine,2-oxoglutarate 5-dioxygenase 2)
- KLF7 (KLF transcription factor 7)
- ABL2 (ABL proto-oncogene 2, non-receptor tyrosine kinase)
- BHLHE40 (basic helix-loop-helix family member e40)
- RUNX1 (RUNX family transcription factor 1)
- TFPI (tissue factor pathway inhibitor)
- MB21D2 (Mab-21 domain containing 2)
- PRELID2 (PRELI domain containing 2)
- CACNA2D3 (calcium voltage-gated channel auxiliary subunit alpha2delta 3)
- MYH9 (myosin heavy chain 9)
- IFIT3 (interferon induced protein with tetratricopeptide repeats 3)
- C1D (C1D nuclear receptor corepressor)
- PPFIBP1 (PPFIB scaffold protein 1)
- SEPTIN9 (septin 9)
- RTN4 (reticulon 4)
- SLC22A23 (solute carrier family 22 member 23)
- VCL (vinculin)
- SPTAN1 (spectrin alpha, non-erythrocytic 1)
- LDHA (lactate dehydrogenase A)
- ANO6 (anoctamin 6)
- SLC8A1 (solute carrier family 8 member A1)
- IFIT2 (interferon induced protein with tetratricopeptide repeats 2)
- HIVEP3 (HIVEP zinc finger 3)
- ERRFI1 (ERBB receptor feedback inhibitor 1)
- WWTR1 (WW domain containing transcription regulator 1)
- NHS (NHS actin remodeling regulator)
- APP (amyloid beta precursor protein)
- SIPA1L3 (signal induced proliferation associated 1 like 3)
- ASPH (aspartate beta-hydroxylase)
- ADAM19 (ADAM metallopeptidase domain 19)
- TEAD1 (TEA domain transcription factor 1)
- ITPRID2 (ITPR interacting domain containing 2)
- ELL2 (elongation factor for RNA polymerase II 2)
- NOTCH2 (notch receptor 2)
- LOXL2 (lysyl oxidase like 2)
- YEATS2 (YEATS domain containing 2)
- ANKRD11 (ankyrin repeat domain 11)
- LIMCH1 (LIM and calponin homology domains 1)
- ADAM9 (ADAM metallopeptidase domain 9)
- SMAD3 (SMAD family member 3)
- DDX60L (DExD/H-box 60 like)
- TPM3 (tropomyosin 3)
- RAI14 (retinoic acid induced 14)
- ITGB1 (integrin subunit beta 1)
- YWHAQ (tyrosine 3-monooxygenase/tryptophan 5-monooxygenase activation protein theta)
- NAV2 (neuron navigator 2)
- RIPK1 (receptor interacting serine/threonine kinase 1)
- PHLDA1 (pleckstrin homology like domain family A member 1)
- CTNNA1 (catenin alpha 1)
- FLNA (filamin A)
- ZNF292 (zinc finger protein 292)
- NRIP1 (nuclear receptor interacting protein 1)
- NFAT5 (nuclear factor of activated T cells 5)
- HDAC9 (histone deacetylase 9)
- MSN (moesin)
- MAP4K4 (mitogen-activated protein kinase kinase kinase kinase 4)
- UBAP1 (ubiquitin associated protein 1)
- XPO1 (exportin 1)
- ANKRD36 (ankyrin repeat domain 36)
- GBE1 (1,4-alpha-glucan branching enzyme 1)
- VMP1 (vacuole membrane protein 1)
- NDRG1 (N-myc downstream regulated 1)
- OGA (O-GlcNAcase)
- AGAP1 (ArfGAP with GTPase domain, ankyrin repeat and PH domain 1)
- PRKCSH (PRKCSH beta subunit of glucosidase II)
- LAMC1 (laminin subunit gamma 1)
- LPP (LIM domain containing preferred translocation partner in lipoma)
- LHFPL2 (LHFPL tetraspan subfamily member 2)
- LOX (lysyl oxidase)
- PKM (pyruvate kinase M1/2)
- ZNF148 (zinc finger protein 148)
- PAFAH1B1 (platelet activating factor acetylhydrolase 1b regulatory subunit 1)
- SLC39A11 (solute carrier family 39 member 11)
- EIF4G2 (eukaryotic translation initiation factor 4 gamma 2)
- LHFPL6 (LHFPL tetraspan subfamily member 6)
- LRRFIP1 (LRR binding FLII interacting protein 1)
- PFKP (phosphofructokinase, platelet)
- SLC6A6 (solute carrier family 6 member 6)
- SMYD3 (SET and MYND domain containing 3)
- HELZ (helicase with zinc finger)

Decreased expression (100):
VIM, HSPA5, TMSB10, ADAMTS6, HSP90B1, PTMA, SUCNR1, S100A6, SERPINE2, LMNA, TTC3, HLA-B, CANX, SOD2, SCD, COL1A2, MEIS2, HLA-E, FBXL7, GOLGA4, MT2A, CSTB, DIRAS3, ABI3BP, KCNQ5,
PRSS23, P4HB, SLC25A37, CALR, NUCKS1, ALCAM, MRPS6, PRRX1, INSIG1, FRMD5, GFPT1, SLFN5, TM4SF1, MARCKS, ARHGEF10, RRBP1, MAP3K2, NEDD4, TBCA, TPST1, NAP1L1, RABGEF1, CDK14, UBXN4, FRMD4A,
B2M, S100A4, CAVIN1, JAZF1, CYLD, PARD3, GOLGA2, TPM4, DHRSX, COL1A1, IARS1, CDK13, HM13, IGFBP3, IL7R, KDM4B, NT5C2, BIRC6, SYT1, FN1, SQSTM1, PIK3C2A, LARP1B, BRD4, CBX3,
DLGAP3, HDLBP, COL3A1, TMSB4X, CDH13, CLINT1, CHD9, GARS1, SLC38A2, ZCCHC7, PPFIA1, CD63, THY1, FTL, TNKS, SLC9D1, CALU, GTF2IRD1, SLIT2, ATXN2, ANKRD10, RPS6KC1, ACTG1, CD99, MYL12A
